# GSE186810,GSE186813 2 V 0 FURIN MOUSE

Organism: Mus musculus
Source: Enrichr library RummaGEO DrugPerturbations 2025
Set type: genes differentially expressed after treatment with a drug or compound
Resource: https://rummageo.com/

Up-regulated or higher (641):
Neurl2, Tysnd1, Sigirr, Kif2c, Sh3gl3, Rabep1, Ddhd1, Dnajc2, Luc7l3, Synpo, Atxn7l3b, Lratd1, Hspa4l, Egr4, Runx1, Mbtps2, Usp38, Aftph, Ctsa, Bdh1, Fhip1a, Plekha1, Tmco4, Evi2a, Trim32,
Pde8a, Kpna1, Gpam, Nhlrc2, Nudt4, Fignl1, Sla, Ak7, Plk4, Tbc1d30, Mthfd1, Thumpd3, Nab2, Kdm1a, Fer1l6, Setd3, Eea1, Luc7l, Npepps, Garre1, Wdr25, Ammecr1l, Pals2, Fbxw11, Rcbtb1,
Dnaja3, Chd1, Atic, Prune1, Rfc5, Cmtm7, Kxd1, Tespa1, Rgs10, Pot1a, Arv1, Slc35f2, Sdad1, Inka2, Stard3, Atp1a1, Brd3, Ncapg2, HLA-DOB, Ccdc141, Tpk1, Tapt1, Mrpl37, Pard6b, Mboat7,
Gtf3c2, Psme3, Pdxdc1, Gucy1b1, Hmox2, Pus7, Lbh, Fmnl3, Eaf2, Siah2, Zbed4, Isca1, Cep63, Ap1ar, Glce, Pabpc4, Selenop, Tmem131l, Mrps5, Aurkb, Mcm6, Ptpn6, Id3, Rad18, Them6,
Strbp, Rilpl2, Pank1, Ankrd49, Rassf3, Nkrf, Mettl16, Rnf43, Mims1, Klhdc3, Ddx41, Zfp638, Miip, Uba6, Slc9b2, Oxa1l, Srfbp1, Utp3, Ipp, Max, Eml6, Nfatc1, Erap1, Faah, Ephx1,
Ssb, Nrip1, Tenm4, Tmem154, Sec23a, Mlf1, Acad9, Zmym1, Fbxo33, Pabpc1, Ints14, Stc2, Chst3, Anp32a, Orai1, Nup160, Chtf8, KIAA1143, Ubash3b, RABL2B, Adamts6, Ugdh, Ttc27, Iars2, Ptger2,
Cstf1, Hspa4, Ttc39b, Dnajb1, Sesn1, Fem1a, Ddi2, Gucy1a1, Wdr48, Cstf2t, Ercc6l2, Gtf3c4, Arhgap10, Itm2a, Ppip5k2, Mapre2, Nudt3, Ythdf2, Ipcef1, Ccn4, Gsdme, Atp6v1h, Ubap1, Ofd1, Rhobtb2,
ZNF221, Ext1, Cnksr3, Rars1, Cotl1, Tnfaip8l2, Polr1b, Polm, Thap12, Amz2, ZNF251, Vps16, Zfp346, H6pd, Dusp2, Crybg3, Hdac7, Stx6, Acaa2, Unc13b, Nsmf, Stom, Tmem50b, Hdgf, Prdx5,
Dipk2a, Lcmt2, Tars2, Cdip1, Scpep1, Inpp5f, Ncapg, Klf9, Haus1, Naa40, Zfp664, Limd1, Tdrp, Btk, Ubp1, Arl14ep, Ptpn7, Inpp4b, Slc25a5, Cwc27, Blm, Rapsn, Arl4d, Igip, Pomt2,
Stard7, Tfdp1, Dna2, Anp32b, Ryk, Slc72a1, Lpcat1, Ddr1, Icam2, Aggf1, Dgka, Ireb2, Mrpl23, Aldh16a1, E2f6, Ctnnb1, Cenpc1, Nvl, Grsf1, Flcn, Cdc25b, Ppp1r9b, Nup54, Suv39h2, Ndufv1,
Endod1, Usp44, Crebzf, Ajuba, Igf1r, Atp1b3, Cpd, 6430548M08Rik, Fundc2, Utp25, Spdl1, Rbm3, Sh3bgrl, Oprm1, Lactb, Wdr26, Thumpd1, Map3k7, Cdca7, Btbd6, Kif20b, Pdk3, Fgf2, Lmo4, Oat,
Extl3, Cd2ap, Cwc22, Chml, Entpd6, Lmf1, Septin7, Slc19a1, G6pdx, Kras, Srp68, Fbxo4, Gpsm2, Zfyve16, Tgif2, Tmc6, Ppfibp1, Zfp322a, Txndc5, Pfkp, Rbm17, Arrdc3, Gpatch4, Abtb3, Dhx34,
Eef2k, Btla, Sel1l3, Cd84, Arhgef9, Cpsf2, Hmgb3, Angel2, Dusp6, Fem1b, Wdr75, Chek1, Terf2, Dapl1, Mlh3, Gar1, Usp15, Ripk3, Enam, Oxct1, Dmtf1, Chst15, Josd1, Tjp2, Cul4b,
Adipor2, Dcaf12, Gata2, M6pr, Etv4, Wdr76, Snn, S1pr4, Mical1, Pde12, Spin4, Stap1, Urgcp, Dync2i2, Atp2b1, Heatr1, B3galnt1, Nbn, Cxxc1, Jade3, Gmps, Hspa9, Col6a1, Edc3, Muc13,
Limd2, Rorc, Kif5b, Sp7, Cited2, Eml4, Ndc1, Slc71a2, Parn, Mtrex, Spry1, Ap1m1, Rufy1, Cpsf3, Tmem260, Xdh, Cop1, Snx9, Tarbp1, Nt5c2, Hmcn1, Ccdc50, Mre11a, Hmga1, Prpf4b,
Tpm1, Acp6, Pkn3, Setx, Lrrc14, Ncoa3, Dpf3, Exoc6, Arel1, Tacc2, Vars2, Rnf146, Gk5, Leo1, Asns, Ppargc1b, Prpf31, Rcc1, Mast2, Ccdc28b, Rasa1, Tspan32, Iars1, Mtnap1, Foxn3,
Rpp30, Zdhhc2, Hells, Tsc1, Ap5b1, Tars1, Hook3, Ccar1, Nfe2, Suclg2, Gch1, Mcur1, Cstf2, Slamf6, Saraf, Il6ra, Patz1, Bpgm, Nmral1, Brd7, Uap1l1, Pou2af1, Rbm26, Fam117b, Esyt2,
Gmfb, Tmem263, Dhx32, Tmem65, Gfm2, Pknox1, Tut1, Cnih3, Rmdn3, C2cd5, Etv1, Lrrcc1, Spart, Aldh1l2, Vldlr, Ndufa10, Utp14a, Cenpm, Isy1, Ehd4, Nol7, Tspan2, Lrig1, Nol8, Sack1c,
Atf6b, Nudcd3, Ddx19b, Top1mt, Mnd1, Pik3ca, Etaa1, Eif3l, Scaf8, Six1, Kcnq5, Cdh3, Atp8a2, Pcgf6, Arhgap15, Ybx1, Sh3bp2, Col10a1, Spred1, Camk2d, Dnaja1, MORC2, Slc29a1, Usp6nl, Myo9a,
Anapc2, Sbf2, Sypl1, Iffo2, Eps15l1, Mpnd, Sntb1, Tk1, Slc43a1, Pogk, Zfr, Rhobtb1, Npat, Ddb1, Carhsp1, Tmtc4, Hbs1l, Gapvd1, Tnfsf8, Tsn, Lrwd1, Tead1, Heg1, Slc25a39, B3gnt5,
Ly9, Mtdh, Fam98b, Kif13a, Irag2, Zdhhc13, Lims1, Ppic, Rnf40, Polg, Nkx1-1, Socs6, Pabir1, Lap3, Kcnj8, Larp7, Rheb, Anapc5, Pnpla8, Rnf216, Gga2, Capn3, Egr3, Pdlim5, Ptk7,
Hps1, Zc3h12d, Slf2, Wnt10a, Lrif1, Nemp1, Cdc42ep4, Ipo7, Xrcc5, Nudt9, Abcb1b, Ccnh, Rnf141, Ccsap, Smarcad1, Pes1, Hspbap1, Sf3b1, Adgra3, Net1, Cap1, Smcr8, Alpl, Uap1, Tex10,
Klhl12, Ankmy2, Donson, Cst6, Elp3, Ifih1, Sgpl1, Tnpo3, Gpm6b, Il15ra, Ide, Plek, Cemip2, Exo1, Angptl2, Mtf2, Cipc, Blmh, Zap70, Pbk, Igfbp7, Myo1c, Litaf, Irgq, Rfx8,
Usp45, Eif4h, Cep70, Lpgat1, Zdhhc6, Nasp, Snx27, Ipo5, Cdkl5, Mctp1, Cd200, Pdp1, Synj2, Eef1g, Malt1, Adss2, Srpk2, Cdc5l, Nrn1, Pdha1, Actbl2, Ghrl, Cd5, Nap1l1, Gusb,
Gfod1, Lsm6, Usp54, Phf20l1, Nsun2, Samm50, Psen2, Adk, Nars1, Xkr5, Bclaf1, Ticam2, Actn1, Mcrs1, Immt, Wdhd1, Pter, Ampd3, Cep68, Zfp422, Tgfbrap1, Lclat1, Rasgef1b, Btd, Antxr2,
Grk5, Rfwd3, Noazfp, Haspin, Eri1, Phf6, Pls1, Fam111a, Mbtd1, Tbp, Zdhhc23, Slc6a9, Mfsd1, Eif4b, Guf1, Slc33a2

Down-regulated or lower (829):
Junb, Wdr1, Thy1, Gnptg, Map1b, Tnp2, Pkp3, Ccdc85b, Pom121l2, Polr3k, Akap13, Zeb2, Klrk1, Msc, Hlx, Plac8, Satb1, Pcyox1, Hnrnph3, Maml2, Zfp703, Srsf5, Spcs2, Plxnc1, Podnl1,
Kifap3, Prr14, Atp6ap1, Slc39a4, Msrb1, Txnrd1, Slc43a3, Nabp1, Fbxo2, Cytip, Sema7a, Vwa1, Ahcyl2, P3h4, Zfyve26, Arhgap25, Mapk8ip3, Cep170b, Lgals1, Trim16, Mmp19, Slc20a1, Zswim8, Rrad, Tmem120a,
Lin7c, Enthd1, Mab21l3, Cuta, Crk, Palm3, Nkg7, Sema3b, Tmem109, Slc25a40, Bmf, Ube2v1, Arl5a, Ankrd11, Spats2, Selp, Rps6ka2, Sp4, Ptp4a1, Bcl3, Itga5, Anxa6, Ccdc184, Ssrp1, Rcn3,
Gprin3, Cd47, Lmtk3, Sptlc2, Map3k14, Lyrm1, Il23a, Nat14, Auh, Fbxo25, Cdc50a, Icam1, Mxd1, Galnt3, Faap20, Atg14, Ddx25, Ccdc117, Bst1, Traf4, Ptprj, Cyba, Pcnp, Mvp, Prex1,
Edem2, Socs1, Skil, Ctnnd1, Ddit4, Abca1, Chd9, Ly75, Pdgfa, Tmx1, Tnfrsf8, Tes, Sbno2, Plcl1, Dennd4a, Apcdd1, Nfil3, Nek8, Rabep2, Hpse, Mdm2, Havcr2, Adam8, Fgfbp1, Phlda3,
Ppp2r5b, Ccng1, Slc35d1, Castor1, Mocs2, Prickle2, Fdps, Hsbp1l1, Polk, Sema6d, Ppm1j, TP53BP2, Pim1, Slamf7, Irak1bp1, Otulin, Fam241a, Peli2, Zfp219, Katnbl1, Phldb2, Frmd4b, Brsk1, Ppp1r12a, Metrnl,
Txndc15, Adam19, Gzmb, Mki67, Kdsr, Homer3, Septin9, Cldn12, Ccndbp1, Sik3, Trp73, Tbx21, Eml2, Cnbd2, Sting1, Arhgef4, Ctsb, Arhgef39, Casp6, Fam178b, Pcgf2, Armcx6, Myo18a, Gdi1, Angptl6,
Dqx1, Laptm5, Dennd5a, Il18r1, Stn1, Fbxo28, Trim6, Scn4b, Gcnt3, Nfic, Dcaf4, Sv2c, Ifngr1, Trerf1, Ripor3, Tmed2, Sinhcaf, Dda1, Actr3, Ctsd, Il7r, Gng2, Pde1a, Ehbp1l1, Stk24,
Plcxd1, Ptpn1, Fkbp5, Rev1, Ctsz, Enox2, Ager, Mink1, Khk, Cdr2l, Arl8a, Tnfrsf10b, Ywhaz, Pcgf5, Chic2, Tasp1, Gramd2b, Fry, Nr1d2, Eps8, Hivep1, Flot1, Galc, Fxr2, Itgae,
Aplp1, Ccdc71l, Ggt7, Tnfrsf1a, Map2k5, Galnt6, Rhbdf2, Irf5, Smurf1, Nedd4, Mapkapk2, Sgce, Plaur, Ppp3cc, Sema4d, Mpzl3, Mief2, Eomes, Tmem184b, Rnh1, Kctd14, Tst, Ptprk, Gpr65, Abtb2,
Bptf, Rnase12, Pdcd4, Neb, Dlgap4, Serpini1, Osbpl8, Pmaip1, Lat, Mbd6, Il6st, Cebpb, Pdzd4, Gsto1, Dync1li1, Ino80b, Prr5, Smim3, Tmed7, Wbp2, Bhlhe40, Slc2a1, Acot13, Dnai4, Dexi,
Chrna9, Gnpda1, Myo1f, Cnot6l, Wsb1, Themis, Socs3, Mical3, Fcmr, Hectd4, Lrp1, Bcorl1, Kmt2b, Kmt2d, Rybp, Tmem40, Tnfrsf9, Padi2, Rnf19b, Enpp1, Sestd1, Rnasek, Thbs3, Msantd4, Lpxn, Adamts14,
Grk2, Wdr37, Ffar4, Armc7, Apbb1ip, Lta, Rras2, Dapk2, Rnf225, Trip12, Slc24a3, Pou6f1, Myd88, Gramd1a, Klhl15, Prr5l, Dennd11, Tnfaip3, Capsl, S100a3, Rnf185, Cd38, Myo10, Tspan9, Bin1,
Epor, Saxo6, Maged2, Osm, Pbx2, Tbkbp1, Prnp, HLA-DOA, Lrrc57, Asxl1, Dok1, Ankrd13d, Nlgn2, Gcdh, Scn2b, Efemp2, Cpeb4, Cnot12, Dnm3, Dhrs1, Rab11fip5, Arhgap29, Sco1, Kit, Plekhf1, F2rl2,
Mast4, Tnip1, Il1rl1, Ern1, Pcbp4, Tef, Prag1, Ctsw, Peak1, Ak1, Focad, Chga, Etv6, Pfn4, Tnfsf4, Mapk7, Itpk1, Spsb1, Lck, Gatm, Hemgn, Syap1, Il23r, C1qtnf6, Cdkn2b,
Desi2, Zmynd8, Herpud1, Grina, Ssh3, Bcl10, Hmox1, Hacd3, Sipa1l1, Eif2ak3, Arhgef10l, Arf6, Pim3, L1cam, Tmem82, Nfkb2, Rhoq, Mcl1, Il2rb, Icosl, Tfb2m, Jpt1, Fam107b, Plek2, Tsc22d3,
Cdc42bpg, Themis2, Tmem163, Commd3, Krtcap2, Crabp2, Actg2, Myc, Ebpl, Gsr, Riok3, Slc33a1, Dnase1l1, ZNF688, Ccdc88c, Bcdin3d, Cysltr2, Slc30a7, Pnkd, Clk3, Casp8, Errfi1, Upb1, Glipr2, Rufy4,
Mllt6, Rpl3, Pla2g12a, Faf1, Micall2, Plagl1, Slc35d2, As3mt, Dmpk, Crip2, Rbms1, Snx8, P2ry13, Fah, Tas1r1, Klf7, Ksr1, Hid1, Lrp11, Ska2, Dnm1, Setbp1, Sack1a, Traf2, Atp6v1a,
Galk2, Atp2b4, Ubtd1, Slc68a1, Ppp1r3b, Tnfsf10, Runx2, Creld1, H1f2, Mbd2, Sema4a, Fggy, Treml2, Sppl2a, Adamtsl5, Rbl2, Dennd1b, Rbpj, Lrp12, Chst10, Rab4b, Ccnd2, Ca5b, Serpine2, Atp6v0e,
Gpr132, Tbc1d10c, Ldaf1, Tm6sf2, Rell2, Mylk, Klhl42, Gnat2, Rab18, Mocos, Cfap299, Wls, Dstyk, Znrf1, Mybl1, Sptbn2, Ccr3, Wwp1, Prss35, Tmx3, Slc44a5, Npc1, Ucn, Sod2, Pld3,
Stoml1, Naprt, Ino80c, Gmnn, Cysltr1, Tmub2, Commd6, Rab27a, Bcam, Tigar, Gnai3, St8sia4, Tnfrsf18, Sirt2, Cc2d1a, Smap2, Vps54, Mt3, Itpr1, Liph, Capza2, Ppp6c, Ubac2, Hbegf, Gsk3b,
Sytl3, Commd10, Mphosph6, Esm1, Abcb9, Rbak, Nebl, Il12rb2, Fes, Ulbp1, Elmo2, Pip4p2, Stat5b, Flot2, Cyb5r3, Irf8, Apold1, Gale, Pea15a, Stimate, Akap9, P3h3, Pik3r5, Sdcbp2, Snx12,
Etv5, Bnip5, Spats2l, Actn3, Il6, Ccdc157, S100a6, Tg, N4bp3, Ptpn14, Ip6k2, Dennd2c, Gabpb1, Slc2a10, Pde4a, Mmp10, Hes1, Slc25a20, Med27, Ube2d3, Tgfbr3, Ccr4, Pik3cg, Ifng, Cd2,
Batf3, Degs1, Myh11, Zdhhc20, Pik3r6, Chd7, Dok2, Atp6v0d1, Hk2, Tex2, Prdm1, Mrc1, Cspg5, Samtor, Gadd45b, Slc44a3, Ccr2, Chsy1, Dtx3, Selenow, Nsl1, Akt1, Ikzf3, Rnf13, Ppp1r13b,
Zscan12, Dock10, Sit1, Gpr55, Adprm, Adap1, Espn, Vps33b, Fign, Mob3a, Lysmd3, Cdk9, Glis2, Birc2, Cyb5a, Slc4a11, Il2ra, Zfand6, Dleu7, Trp53i11, Gpr18, Rbm47, Cyfip1, Rab20, Htra2,
Cldnd1, Rhoc, Cnpy4, Rassf1, Trim23, Glipr1, Trim13, Sema6b, Jarid2, Mier1, Nfkb1, Ndrg2, Rras, Cacnb4, Vps37b, Klhl30, Casz1, Rab21, Dock9, Il21r, Susd3, Fbxl5, Ostf1, Tfip11, Scart1,
Ecm1, Zfp341, Ier3, Jun, Cercam, Atosb, Mdfic, Dnajb6, Mmp20, Yod1, Lxn, Map3k8, Ccnd3, Cish, Cfap96, Agps, Cables1, Repin1, Rom1, Alyref, Cltb, Atf3, Hs2st1, Cpt1c, Hapstr1,
Atp8b3, Stat5a, Arrdc2, Bcl2l2, Chst11, Tpst2, Erp44, Iqsec1, Trip10, Coq8a, Asb2, Prps1, Mfsd2a, Il18rap, Tbc1d10a, Tor1b, Cyth4, Slc25a36, Nkain1, Sla2, Asah1, Nmrk1, Ifrd1, Abca5, Dcun1d3,
Clip2, Ubald2, Cd82, Srsf12, Trpm4, Ciao2b, Tmprss6, Tmem108, P2ry14, Dvl1, Furin, Tnip3, Zfp385a, Arl4c, Prkra, Scly, Pipox, Clcn5, Ero1b, Tent5a, Basp1, Atp11b, Adgrg5, Stra6, Mark4,
Trip11, Osgin2, Cisd3, Atg4d, Ndufaf5, Scoc, Il21, Naa16, Bmerb1, Extl2, Eng, Edem1, Slc39a6, Sv2a, Coro6, Prr36, Ikzf4, Timp3, Mctp2, Tmem37, Bscl2, Lef1, Melk, Prrc2c, Id2,
Tspoap1, Jaml, Nisch, Usp12, Limk1, Insl5, Smox, Ncf4, Rabgef1, Gsn, Alpk2, Cbr1, Cgas, Sorbs3, Tmem102, Zfand2a, Trim36, Hectd2, Ggact, Mzf1, Syngap1, Erc1, Necap2, Myo19, Npdc1,
Cpox, Hopx, Spon1, Rnf215, Ppp1r16b, Csrnp1, Nipa1, Filip1, Nudt22, Dgkh, Psmb10, Snap29, Dnajb4, Dynlt5, Ggta1, Lpp, Prkch, Spef2, Xbp1, Amigo3, Ramp1, Klhl2, Tor1a, Il10ra, Smpdl3b,
Polr3g, Ptp4a2, Gpank1, Slc16a5, Jcad, Ppp1r35, Cep20, Gadd45g, Runx3, Rhoh, Lgals3, Skap2, Fermt3, Acoxl, Samd4b, Tubb6, Ubl3, Snai3, Pstpip1, Nckap1, Eaf1, Upk1a, Med13l, Slc35a5, Cdkn1a,
Ier5, Gfi1

Study: GSE186810, GSE186813
